Organism: Homo sapiens
Source: Enrichr library Old CMAP
Set type: genes differentially expressed after treatment with a drug or compound
Resource: http://www.broadinstitute.org/cmap/

Up-regulated or higher (100):
- ADAMTS5 (ADAM metallopeptidase with thrombospondin type 1 motif 5)
- TTC38 (tetratricopeptide repeat domain 38)
- TCEAL2 (transcription elongation factor A like 2)
- F9 (coagulation factor IX)
- MAK (male germ cell associated kinase)
- GP6 (glycoprotein VI platelet)
- ETAA1 (ETAA1 activator of ATR kinase)
- SOS2 (SOS Ras/Rho guanine nucleotide exchange factor 2)
- MIA3 (MIA SH3 domain ER export factor 3)
- BMP1 (bone morphogenetic protein 1)
- ZNF277 (zinc finger protein 277)
- COL13A1 (collagen type XIII alpha 1 chain)
- GSTA4 (glutathione S-transferase alpha 4)
- EGR3 (early growth response 3)
- CES3 (carboxylesterase 3)
- MRPS18C (mitochondrial ribosomal protein S18C)
- BMP4 (bone morphogenetic protein 4)
- BMP5 (bone morphogenetic protein 5)
- SAG (S-antigen visual arrestin)
- EDNRA (endothelin receptor type A)
- H4C5 (H4 clustered histone 5)
- CACNB2 (calcium voltage-gated channel auxiliary subunit beta 2)
- ARR3 (arrestin 3)
- BAIAP3 (BAI1 associated protein 3)
- BORCS6 (BLOC-1 related complex subunit 6)
- RGS12 (regulator of G protein signaling 12)
- HERC4 (HECT and RLD domain containing E3 ubiquitin protein ligase 4)
- NR2F1 (nuclear receptor subfamily 2 group F member 1)
- PVR (PVR cell adhesion molecule)
- EMC1 (ER membrane protein complex subunit 1)
- NEUROD4 (neuronal differentiation 4)
- FUT6 (fucosyltransferase 6)
- IQSEC2 (IQ motif and Sec7 domain ArfGEF 2)
- PTGIS (prostaglandin I2 synthase)
- NUP188 (nucleoporin 188)
- LINC00597 (long independently transcribed non-coding RNA 597)
- LOC100286895 (cell division cycle 27 homolog pseudogene)
- POFUT1 (protein O-fucosyltransferase 1)
- RAD54L2 (RAD54 like 2)
- UBE2I (ubiquitin conjugating enzyme E2 I)
- RPL10 (ribosomal protein L10)
- CDK5R1 (cyclin dependent kinase 5 regulatory subunit 1)
- GK3 (glycerol kinase 3)
- TPMT (thiopurine S-methyltransferase)
- ATP8A1 (ATPase phospholipid transporting 8A1)
- PCNX1 (pecanex 1)
- CACNA1I (calcium voltage-gated channel subunit alpha1 I)
- KCNJ8 (potassium inwardly rectifying channel subfamily J member 8)
- ASPH (aspartate beta-hydroxylase)
- ANAPC13 (anaphase promoting complex subunit 13)
- THOC5 (THO complex subunit 5)
- LOC100288944
- HMGN5 (high mobility group nucleosome binding domain 5)
- CUEDC1 (CUE domain containing 1)
- RAI2 (retinoic acid induced 2)
- DNAJC6 (DnaJ heat shock protein family (Hsp40) member C6)
- TNFSF18 (TNF superfamily member 18)
- MADCAM1 (mucosal vascular addressin cell adhesion molecule 1)
- PMCHL1 (pro-melanin concentrating hormone like 1 (pseudogene))
- RB1 (RB transcriptional corepressor 1)
- UGT2B15 (UDP glucuronosyltransferase family 2 member B15)
- ENPP4 (ectonucleotide pyrophosphatase/phosphodiesterase 4)
- NOL12 (nucleolar protein 12)
- LOC100286937
- RBFOX1 (RNA binding fox-1 homolog 1)
- FEZ2 (fasciculation and elongation protein zeta 2)
- VAMP5 (vesicle associated membrane protein 5)
- ATG2A (autophagy related 2A)
- TDRD12 (tudor domain containing 12)
- TSNAXIP1 (translin associated factor X interacting protein 1)
- AHI1 (Abelson helper integration site 1)
- FAM174B (family with sequence similarity 174 member B)
- TMEM242 (transmembrane protein 242)
- SLC48A1 (solute carrier family 48 member 1)
- EGFL7 (EGF like domain multiple 7)
- PRB1 (proline rich protein BstNI subfamily 1)
- GLIPR1 (GLI pathogenesis related 1)
- SUGP1 (SURP and G-patch domain containing 1)
- PLEKHS1 (pleckstrin homology domain containing S1)
- SCRN3 (secernin 3)
- CCDC198 (coiled-coil domain containing 198)
- CLCN4 (Cl-/H+ antiporter 4)
- APC (APC regulator of Wnt signaling pathway)
- JHY (junctional cadherin complex regulator)
- SLC7A11 (solute carrier family 7 member 11)
- ZNF318 (zinc finger protein 318)
- GPM6B (glycoprotein M6B)
- NME5 (NME/NM23 family member 5)
- SMARCA2 (SWI/SNF related BAF chromatin remodeling complex subunit ATPase 2)
- OR2B6 (olfactory receptor family 2 subfamily B member 6)
- IL18 (interleukin 18)
- RBM5 (RNA binding motif protein 5)
- TAF1 (TATA-box binding protein associated factor 1)
- ELL2 (elongation factor for RNA polymerase II 2)
- ARAP1 (ArfGAP with RhoGAP domain, ankyrin repeat and PH domain 1)
- AIF1 (allograft inflammatory factor 1)
- LY6G6C (lymphocyte antigen 6 family member G6C)
- DGKQ (diacylglycerol kinase theta)
- PDLIM7 (PDZ and LIM domain 7)
- SIRT4 (sirtuin 4)

Down-regulated or lower (100):
- ADCY6 (adenylate cyclase 6)
- AFAP1 (actin filament associated protein 1)
- ANXA2P3 (annexin A2 pseudogene 3)
- ARHGDIB (Rho GDP dissociation inhibitor beta)
- ATP13A2 (ATPase cation transporting 13A2)
- AXIN1 (axin 1)
- CA5BP1 (carbonic anhydrase 5B pseudogene 1)
- CAPRIN2 (caprin family member 2)
- CHAC1 (ChaC glutathione specific gamma-glutamylcyclotransferase 1)
- CHKB (choline kinase beta)
- CHST11 (carbohydrate sulfotransferase 11)
- CLDN4 (claudin 4)
- CNN2 (calponin 2)
- CORT (cortistatin)
- CRABP1 (cellular retinoic acid binding protein 1)
- CRELD1 (CRELD disulfide isomerase 1)
- CRYBB2P1 (crystallin beta B2 pseudogene 1)
- CST6 (cystatin E/M)
- CYB5R1 (cytochrome b5 reductase 1)
- CYP17A1 (cytochrome P450 family 17 subfamily A member 1)
- DEAF1 (DEAF1 transcription factor)
- DHX35 (DEAH-box helicase 35)
- DNAJA4 (DnaJ heat shock protein family (Hsp40) member A4)
- DNMT3A (DNA methyltransferase 3 alpha)
- DOC2A (double C2 domain alpha)
- DPM2 (dolichyl-phosphate mannosyltransferase subunit 2, regulatory)
- DSCAM (DS cell adhesion molecule)
- DYSF (dysferlin)
- ENTREP1 (endosomal transmembrane epsin interactor 1)
- EVPL (envoplakin)
- GABRB2 (gamma-aminobutyric acid type A receptor subunit beta2)
- GALK1 (galactokinase 1)
- GBF1 (golgi brefeldin A resistant guanine nucleotide exchange factor 1)
- GDAP1 (ganglioside induced differentiation associated protein 1)
- GNG4 (G protein subunit gamma 4)
- GPATCH3 (G-patch domain containing 3)
- GPX2 (glutathione peroxidase 2)
- H2AC13 (H2A clustered histone 13)
- H2AC17 (H2A clustered histone 17)
- H2BC4 (H2B clustered histone 4)
- HMOX1 (heme oxygenase 1)
- HSD17B11 (hydroxysteroid 17-beta dehydrogenase 11)
- HYI (hydroxypyruvate isomerase (putative))
- IDI2-AS1 (IDI2 antisense RNA 1)
- IFI27 (interferon alpha inducible protein 27)
- IFI6 (interferon alpha inducible protein 6)
- ISG15 (ISG15 ubiquitin like modifier)
- ITPKC (inositol-trisphosphate 3-kinase C)
- MED15 (mediator complex subunit 15)
- MFSD12 (major facilitator superfamily domain containing 12)
- MITF (melanocyte inducing transcription factor)
- MSI1 (musashi RNA binding protein 1)
- MTERF4 (mitochondrial transcription termination factor 4)
- MTHFD2L (methylenetetrahydrofolate dehydrogenase (NADP+ dependent) 2 like)
- MVD (mevalonate diphosphate decarboxylase)
- MXD3 (MAX dimerization protein 3)
- N4BP3 (NEDD4 binding protein 3)
- NAT9 (N-acetyltransferase 9)
- NDRG4 (NDRG family member 4)
- NEAT1 (nuclear paraspeckle assembly transcript 1)
- NOD1 (nucleotide binding oligomerization domain containing 1)
- NPIPB15 (nuclear pore complex interacting protein family member B15)
- NUDT2 (nudix hydrolase 2)
- OAS3 (2'-5'-oligoadenylate synthetase 3)
- PANK4 (pantothenate kinase 4 (inactive))
- PAQR6 (progestin and adipoQ receptor family member 6)
- PCDHA9 (protocadherin alpha 9)
- PLCD1 (phospholipase C delta 1)
- PLEKHM2 (pleckstrin homology and RUN domain containing M2)
- POM121 (POM121 transmembrane nucleoporin)
- PRRG4 (proline rich and Gla domain 4)
- RAB30 (RAB30, member RAS oncogene family)
- RANGRF (RAN guanine nucleotide release factor)
- RASSF1 (Ras association domain family member 1)
- RNF126P1 (ring finger protein 126 pseudogene 1)
- SCAI (suppressor of cancer cell invasion)
- SGCG (sarcoglycan gamma)
- SIRT2 (sirtuin 2)
- SIRT6 (sirtuin 6)
- SMPDL3B (sphingomyelin phosphodiesterase acid like 3B)
- SP1 (Sp1 transcription factor)
- SULT2B1 (sulfotransferase family 2B member 1)
- TAF5L (TATA-box binding protein associated factor 5 like)
- TBC1D17 (TBC1 domain family member 17)
- TDRD1 (tudor domain containing 1)
- TOM1 (target of myb1 membrane trafficking protein)
- TPCN1 (two pore segment channel 1)
- TUBA3D (tubulin alpha 3d)
- UAP1L1 (UDP-N-acetylglucosamine pyrophosphorylase 1 like 1)
- UBE2NL (ubiquitin conjugating enzyme E2 N like (gene/pseudogene))
- USB1 (U6 snRNA biogenesis phosphodiesterase 1)
- VGF (VGF nerve growth factor inducible)
- VPS39 (VPS39 subunit of HOPS complex)
- XPNPEP3 (X-prolyl aminopeptidase 3)
- XRCC3 (X-ray repair cross complementing 3)
- XYLT2 (xylosyltransferase 2)
- ZNF219 (zinc finger protein 219)
- ZNF747 (zinc finger protein 747)
- ZNF787 (zinc finger protein 787)
- ZSWIM1 (zinc finger SWIM-type containing 1)

Gene set: retrorsine-4946
